Gene set: Chronic Obstructive Pulmonary Disease Human Airway Basal Cell GSE47718
Species: Homo sapiens
Database: Enrichr library RNA-Seq Disease Gene and Drug Signatures from GEO
Study: GSE47718
Set type: genes differentially expressed between conditions of a GEO RNA-seq study
Resource: http://www.ncbi.nlm.nih.gov/geo/

Up-regulated or higher (497):
AC010970, ACTB, ACTG1, ACTN1, ACTN4, ADAM15, ADAM8, ADD1, ADGRG1, ADRM1, AGAP3, AGRN, AHNAK, AHNAK2, AJUBA, AKAP12, ANKRD11, ANTXR2, AP2A1, AP3D1, APP, ARHGAP23, ARHGDIA, ARHGEF1, ARHGEF18,
ARPC1B, ATN1, ATP13A2, ATP6V0C, ATXN2L, BASP1, BCAM, BCAR1, BCL9L, BCR, BRD4, BSG, CALM3, CALR, CANX, CAPN1, CAPN15, CAPN2, CARD10, CAVIN1, CBX4, CCDC124, CCDC85B, CCNL2, CD151,
CDC25B, CDC37, CDC42BPB, CDC42EP1, CDCP1, CDH3, CDV3, CEBPB, CEBPD, CELSR1, CENPB, CEP170B, CH507-42P11, CHCHD2, CHPF, CIC, CKAP4, CLIC1, CLSTN1, CLTB, CLUH, CNN2, CNOT12, COL16A1, COL17A1,
COL7A1, COPE, CORO1B, CREBBP, CSNK1D, CSNK1G2, CTBP1, CTSB, CTSD, CTTN, DAZAP1, DBN1, DCBLD2, DDIT4, DDR1, DIAPH1, DNAJC5, DOCK6, DVL1, DYNC1H1, ECE1, EEF2, EFHD2, EFNB1, EGFR,
EGR1, EHD1, EHD2, EIF1, EIF3B, EIF4G1, EIF4G2, EIF4H, EIF5, EIF5A, EPAS1, EPHA2, EPHB2, EPHB4, EPN1, EPPK1, EPS8L1, EPS8L2, ERF, ESYT1, ETS1, EWSR1, FAM168B, FASN, FAT1,
FBLIM1, FBRS, FBRSL1, FBXW5, FEZ1, FKBP8, FKBP9, FLII, FLNA, FLRT2, FLYWCH1, FN1, FSCN1, FST, FSTL3, FTH1, FURIN, FUS, G0S2, GAK, GANAB, GATAD2A, GDF15, GIPC1, GJB2,
GJB3, GNA11, GNAI2, GNB2, GOLGA3, GPC1, GPX1, GRINA, GRN, GSTP1, GTPBP2, GUK1, H1-10, HCFC1, HDLBP, HGS, HLA-C, HMGA1, HNRNPA0, HNRNPM, HNRNPU, HNRNPUL1, HOMER3, HSF1, HSPA1A,
HSPA5, HSPA8, HSPA9, HSPB1, HSPG2, HUWE1, HYOU1, IER2, IER3, IGF2R, IGFBP2, IL1A, ILF3, INAVA, INF2, INTS1, IRAK1, IRS1, ITGA2, ITGA3, ITGB4, ITPR3, JAG1, JAG2, JUN,
JUNB, JUND, JUP, KDM5C, KDM6B, KHSRP, KIF1C, KIRREL1, KLC1, KLF13, KMT2D, KRT14, KRT18, KRT8, LAD1, LAMA3, LAMA5, LAMB2, LAMB3, LAMC1, LAMC2, LAMP1, LARP1, LENG8, LGALS1,
LGALS7B, LMAN2, LMF2, LMNA, LMNB2, LONP1, LRP1, LRP10, LRRC59, LRRC8A, LSR, LSS, LTBP4, LTBR, MACF1, MAP1LC3B, MAP1S, MAP2K2, MAP4, MAP7D1, MAZ, MBD1, MBD3, MDFI, MED15,
MET, MGAT1, MGAT4B, MGLL, MICAL2, MICALL1, MID1IP1, MIDN, MIF, MINK1, MISP, MKI67, MKNK2, MLLT1, MMP14, MROH1, MSN, MT-CO3, MT2A, MTCO1P12, MTND2P28, MTSS1, MVD, MVP, MXRA7,
MYH9, MYO10, MYO1C, MZT2B, NACC1, NAMPT, NAPRT, NCK2, NCLN, NCOR2, NDST1, NECTIN1, NFE2L1, NFIC, NHSL3, NIBAN2, NLRP1, NME2, NOMO3, NOP53, NOTCH1, NPIPB5, NUMA1, OAZ1, ODC1,
OGT, P4HB, PABPC1, PALLD, PALM2AKAP2, PCNX3, PDIA3, PDLIM7, PDXK, PEA15, PER1, PFKL, PFN1, PGAP6, PHLDA1, PHLDA2, PHRF1, PIEZO1, PITPNM1, PITX1, PKD1, PKD1P1, PKD1P6, PKP3, PLAU,
PLCD3, PLCH2, PLD3, PLEC, PLEKHG3, PLEKHM2, PLXNA1, PLXNB2, PMEPA1, PPDPF, PPIB, PPP1R13L, PPP1R14B, PPP1R15A, PPP1R18, PPP6R1, PRKCSH, PRRC2A, PRRC2B, PRRC2C, PSAP, PSMD2, PTBP1, PTGFRN, PTHLH,
PTMS, PTPRF, PTPRK, PXDN, PXN, QSOX1, RABL6, RAI1, RALY, RANGAP1, RBCK1, RHOC, RHOT2, RNH1, RPL13, RPL18, RPL18A, RPL27A, RPL28, RPL36, RPL8, RPL9, RPLP1, RPLP2, RPS15,
RPS2, RPS6KA4, RRBP1, RTN4, S100A16, SACK1F, SACK1G, SACK1H, SAFB, SBF1, SBNO2, SCAF1, SCRIB, SDC1, SDF4, SEC16A, SEC61A1, SEMA3C, SERINC2, SERPINE1, SERPINH1, SF1, SFPQ, SH2D3A, SH2D5,
SH3GL1, SH3PXD2A, SKI, SLC16A3, SLC25A6, SLC2A4RG, SLC38A1, SLC38A10, SLC3A2, SLC4A2, SLC52A2, SLC75A1, SLC7A5, SLC9A1, SMG1, SMG5, SMTN, SNHG32, SNRNP70, SORBS3, SOX15, SPEN, SPHK1, SPINT1, SPINT2,
SPOCK1, SPTAN1, SPTBN1, SQSTM1, SREBF1, SREBF2, SRPRA, SRRM2, ST14, SURF4, SYNPO, TAGLN2, TANC2, TAPBP, TBC1D2, TCF3, TGFB1, TGFBI, TGFBR2, THBS1, TINAGL1, TLE5, TLN1, TLNRD1, TM9SF1,
TMED9, TMEM132A, TMEM184B, TMEM259, TNC, TNFRSF10B, TNFRSF12A, TNRC18, TNS4, TOR4A, TPBG, TPD52L2, TPM1, TPM3, TRABD, TRAF7, TRIB3, TRIM25, TRIM28, TRIO, TSPO, TTYH3, TUBA1B, TUBA1C, TUBA4A,
TUBB, TUBB4B, TUBB6, TXNIP, U2AF2, UBA1, UBE2S, UBR4, UBXN6, UNC5B, UPF1, UPP1, VASP, VAV2, VEGFA, VIM, VPS37B, WASF2, WDR1, ZC3H7B, ZNF598, ZYX

Down-regulated or lower (496):
ABCE1, ABLIM1, AC011043, ACACA, ACLY, ACSL3, ACSL4, ACSS2, ACTR2, ADAM9, AHCY, AHCYL1, AK3, AKR1C1, AKR1C2, AKR1C3, ALDH1A3, ALDH1L2, ALDH3A2, ANXA1, ANXA2, APOL6, AQP3, AREG, ARG2,
ARL6IP5, ARLN, ARPP19, ASAH1, ASNS, ASPH, ASS1, ATF4, ATP11B, ATP12A, ATP1A1, ATP5F1A, ATP5F1B, B2M, B3GNT5, B4GALT5, BACH1, BHLHE40, BTF3, CALM2, CALU, CAV1, CAV2, CBX3, CCN1,
CCN2, CCND1, CCNG2, CCPG1, CD24, CD46, CD59, CD68, CD9, CDC50A, CDH6, CEACAM6, CFH, CHMP1B, CHMP5, CHP1, CKMT1B, CLDN1, CLDN12, CMPK1, CNBP, CNIH1, CNOT6L, COX7C, COXFA4,
CPD, CRABP2, CRTAP, CRYZ, CSDE1, CSE1L, CSNK2A1, CSTA, CTDSPL, CTNND1, CXCL17, CXCL8, CYP51A1, DAZAP2, DDX3Y, DDX5, DEK, DHCR24, DHX15, DKK3, DLG1, DSG2, DST, DSTN, DUSP5,
EEF1B2, EEF1G, EFEMP1, EHF, EIF2AK1, EIF2S2, EIF2S3, EIF3C, EIF3D, EIF3E, EIF3H, EIF3L, EIF4A1, EIF4A2, EIF4B, ELOVL5, EMP1, EMP2, ENO1, EPRS1, ERAP1, EREG, ERMP1, ERO1A, EZR,
F3, FAM3C, FBL, FDFT1, FDPS, FEM1B, FGFBP1, FHL1, FLNB, FOS, FOSB, FTL, FXR1, FXYD3, GALNT3, GALNT5, GAPDH, GCLC, GCLM, GDI2, GFPT1, GHITM, GLUD1, GLUL, GM2A,
GNAS, GPD2, GPNMB, GPRC5A, GSN, GTF2I, GTF2IP1, H2AZ1, H3-3A, HADHA, HADHB, HIF1A, HIGD1A, HK2, HLA-A, HMGB1, HMGB3, HMGCR, HMGN1, HNRNPA1, HNRNPA2B1, HNRNPC, HNRNPDL, HNRNPK, HSD17B12,
HSD17B4, HSP90AA1, HSP90AB1, HSP90B1, HSPD1, IARS1, IDH1, IDI1, IL1RN, IL20RB, IL33, IMPDH2, INHBA, INSIG1, IPO7, IRF6, ITGB8, ITM2B, KARS1, KDELR2, KITLG, KLF6, KLK10, KRT15, KRT16,
KRT19, KRT4, KRT5, KRT6A, KRT7, LAPTM4A, LAPTM4B, LCN2, LDHA, LDHB, LIPG, LITAF, LMO7, LOC102724560, LRPPRC, LTA4H, LYPLA1, MACC1, MAL2, MAOA, MAP2, MAPK6, MARS1, MATR3, MBNL2,
MBOAT2, MCL1, MDM2, MGST1, MIB1, MKRN1, MORF4L1, MPRIP, MPZL2, MSMO1, MT-ATP6, MT-ATP8, MT-CO1, MT-CO2, MT-CYB, MT-ND1, MT-ND2, MT-ND3, MT-ND4, MT-ND4L, MT-ND5, MT-ND6, MT1X, MTHFD2, MTRNR2L1,
MTRNR2L11, MTRNR2L12, MTRNR2L8, MTUS1, MUC16, MUC4, MYH14, MYO1B, MYO5B, MYOF, NACA, NAP1L1, NARS1, NBR1, NCKAP1, NCOA4, NDRG1, NDUFS5, NET1, NFE2L2, NONO, NPC2, NPM1, NQO1, NT5E,
NUCKS1, OAT, OLA1, P4HA1, PAICS, PANK3, PCBP2, PCYOX1, PDCD4, PEG10, PERP, PFN2, PGK1, PHGDH, PLIN2, PLK2, PLOD2, PLS3, POLR2A, PPA1, PPIA, PPL, PPP1CB, PPP1CC, PRDX1,
PRDX3, PRDX6, PRKAR1A, PRSS23, PRXL2A, PSAT1, PSMA1, PTBP3, PTGR1, PTMA, PYGB, RAB11A, RAB11FIP1, RABGGTB, RAC1, RACK1, RAD21, RCC2, RDX, REEP3, RHOA, RHOF, RP11-423H2, RP11-468E2, RP11-572P18,
RPL10, RPL10A, RPL11, RPL13A, RPL14, RPL15, RPL17, RPL17-C18orf32, RPL19, RPL21, RPL22, RPL23, RPL23A, RPL23AP42, RPL24, RPL26, RPL27, RPL29, RPL3, RPL30, RPL31, RPL32, RPL34, RPL35, RPL35A,
RPL36A, RPL37, RPL37A, RPL38, RPL39, RPL4, RPL41, RPL5, RPL6, RPL7, RPL7A, RPL9P8, RPLP0, RPS10, RPS11, RPS12, RPS13, RPS14, RPS15A, RPS16, RPS18, RPS19, RPS20, RPS23, RPS24,
RPS25, RPS27, RPS27A, RPS29, RPS3, RPS3A, RPS4Y1, RPS6, RPS7, RPS8, RPSA, RRM1, RSL24D1, RTN3, S100A10, S100A14, S100A2, S100A6, S100P, SARS1, SAT1, SCD, SCEL, SCOC, SDC4,
SERPINB1, SERPINB2, SERPINE2, SET, SF3B3, SFN, SHC1, SHMT2, SIK1, SINHCAF, SKP1, SLC16A1, SLC1A4, SLC20A2, SLC25A24, SLC25A36, SLC25A5, SLC38A2, SLC44A1, SLC44A2, SLC5A3, SLC6A14, SLC7A11, SLPI, SMAD3,
SMN2, SOD1, SPRR1B, SRP9, SRXN1, SSR1, ST13, STAG2, STARD4, STEAP4, STK17A, STT3B, SUMO2, SYPL1, TAF1D, TALDO1, TARS1, TBL1XR1, TCEA1, TGM2, TGOLN2, TIMP1, TIPARP, TKT, TM4SF1,
TM9SF3, TMBIM6, TMED10, TMED2, TMED7, TMEM106B, TMEM123, TMEM245, TMEM59, TMOD3, TMPRSS4, TMSB10, TMSB4X, TMTC3, TNFRSF10D, TNFRSF21, TOMM20, TP63, TPI1, TPT1, TRAM1, TRIM29, TSPAN1, TSPAN13, TSPAN3,
TTC3, TWF1, TXLNGY, TXN, TXNRD1, UBC, UGCG, UGP2, UQCRB, UQCRC2, UQCRH, VDAC1, VDAC2, VMP1, WDFY1, XPOT, XRCC6, YWHAE, YWHAZ, ZFP36L1, ZNF185
